Gene list: CRCGN015_MCF10A.TP53.M_24H:M22
Species: Homo sapiens
Database: Harmonizome dataset Carcinogenome Chemical Perturbation Carcinogenicity Signatures
Description: 4-nitropyrene 101.93 um perturbation at 24 h in MCF10A.TP53.M (Carcinogenome)
Set type: small molecule perturbation
Association: gene-small molecule perturbation associations by differential expression of gene following small molecule perturbation
Measurement: gene expression by L1000 assay

Increased expression (161):
RRS1, SESN1, TCEA2, CNRIP1, TLCD3A, WIF1, GADD45A, CXCL1, STAMBP, CASP7, UBR7, INPP1, PARP2, CNPY3, PTGS2, PAGR1, PAFAH1B3, TBC1D3G, CENPE, RSAD1, SP3, CCP110, INTS3, PSMB8, CXCL5,
SKIC2, RPS27L, SCRN1, CFAP298, TATDN2, GPR88, TRIP10, CDK4, TMEM147, PLK2, TICAM1, ZNHIT6, NOP10, XYLT2, BOLA1, SETD1A, GORASP1, SPDL1, YJU2B, CFAP20, STRN4, BCS1L, METTL17, PYCR1, XPC,
HLA-C, NLRP2B, FXR2, POLR2F, CCNE1, LAGE3, RGS2, PHYH, H2AX, PCNA, TBC1D31, CDK7, GET1, KEAP1, TUBB6, MBD1, RND1, ERCC3, RFWD3, MYL6B, MRPS2, MRPL17, TSPAN6, RSPH10B2, RFK,
SRSF7, TRIP6, TBP, CEBPZ, ATMIN, NCBP3, FAM32A, CYREN, AKR1B1, CNDP2, BOLA2B, SPATA20, ABHD11, HLA-A, PRPF4, DONSON, ORC6, CTPS1, NOC3L, DNMT3B, GPN3, SMARCD3, TEX10, MYOT, TDG,
FAM110B, HLA-B, MRPL34, ZDHHC11B, P4HTM, MYG1, CBR3, TTI1, ZNF783, INTS5, ATF5, RFC2, PRSS22, PISD, ANKZF1, OXSR1, PICK1, WDR3, FAN1, RHOF, SDR39U1, TRIAP1, SORBS3, ADA, KLHL21,
HEBP1, PILRB, TIMCC, MRM2, TMEM11, RPP25, TMEM100, POP7, AARS1, RPL36, CCND3, NT5C2, RPS4Y1, URGCP, CDK5RAP3, RRAGD, PFKP, ALDH3A1, AEN, ABCA5, TP53BP2, ST20-MTHFS, NELFCD, SUMF2, CXCL6,
TSC22D4, SLC16A6, DYNC1LI1, MTHFD2, KLK8, CKM, SPAG7, ZNF574, GRWD1, DNTTIP2, TP53

Decreased expression (231):
LAP3, FASTKD5, TIPARP, MSRA, FPGS, ARNT2, MNAT1, MAPKAPK3, SSBP2, SLC22A4, CCNB2, SLC17A3, PTPRK, HMGCR, ATRN, DDIT4, ATP11B, EMCN, DDRGK1, JAK2, CASK, ANO10, ERCC4, ASCC3, TAAR5,
INSIG1, GHR, SULT1B1, ASH1L, TCTA, IRS4, MED28, CERS6, SARS2, CD96, LRRC31, AK4, COL10A1, ANKRD44, SFRP4, DIXDC1, THBS1, TNFRSF21, SLC30A9, WARS1, GGTLC1, DCN, SLC17A1, TBC1D19, SERPINF1,
MANEA, GBP1, CUBN, MICAL2, SUPT3H, UPB1, ANXA2, SLC22A11, ZMIZ1, MSMO1, DCAF10, RAB31, WDR7, CSTPP1, DCAF16, FHL5, HSD17B11, TMEM209, TDRD1, WASHC5, DHCR24, TAS2R10, IFI44L, PRODH2, ADTRP,
ELOVL6, VAMP5, MAPK8, CCT6B, SLCO1C1, TRIM24, IDO1, ANOS1, LHFPL2, ADH6, KIAA0513, APOM, CXCL11, UTRN, TOX3, CXCL9, FRYL, BMPR1B, RB1, LRP5, MAP2K5, CD93, SLC6A13, XIAP, SFT2D2,
GLCE, PPA1, CDS2, ATF6, PTPN14, FCRLB, DCC, SEMA3G, ISLR, ITFG1, TLR8, GPR39, ITPA, SLC33A1, PECAM1, APBB2, ITGBL1, BLTP1, CCR2, BRAF, ESF1, DDC, PRELP, INPP4B, AOX1,
TGFBR2, IQSEC3, ACOX2, PIGB, XDH, ABLIM3, LIAS, AP5S1, WDR70, IFI44, CD302, CNOT6, SLC7A9, UVRAG, PYROXD1, CADPS2, TANC2, PANK2, DENND1B, HSDL2, PDPN, CCL15, SENP2, HYAL4, KLHL20,
CTSD, THBD, ACE2, MC5R, UGT1A10, SLC6A12, HESX1, CCT8L2, FILIP1L, ANK2, HBP1, KLF7, RSPH6A, GPRC5D, NR1I3, LGALS14, RELA, AGO4, CAAP1, PPP2R5E, SAYSD1, ADAMTS12, PZP, R3HCC1L, INHBA,
CCDC170, CYP11B1, EPHB2, IRF7, PDGFRB, GIPC2, TRAP1, SLC2A9, SLC5A1, VEGFD, ZNF343, ZKSCAN2, NUDT13, TAF1B, TEK, FLT3, CLCNKB, TIAM1, NSDHL, ZIM2, LRP2, RNF19B, SLC5A12, CD101, CTNNBIP1,
XRCC4, VIL1, ASB4, APP, NUP153, AP3S1, BMPR2, CCR3, TNFRSF11A, MATN3, CLCN6, RALYL, UBQLN3, MAVS, UEVLD, MX2, ARSF, SQLE, IL1RAPL2, PYGB, SLC14A2, CDK14, ACTL7A, IDH3B, ADAM29,
RSAD2, LRRC19, KRT38, KLHL4, GDF9, RAD50
